Rybp KO mouse GSE32287 sample 2668
Mus musculus, Enrichr library Gene Perturbations from GEO

Study: GSE32287
Set type: genes differentially expressed after knockdown, knockout, mutation or overexpression of the named gene
Resource: http://www.ncbi.nlm.nih.gov/geo/

Up-regulated or higher (311):
Capza1, Mdk, Dnpep, Fbxo15, Psmd8, Gcsh, Hspb1, Htra1, Hsp90aa1, Gstm5, Rhox13, Gjb3, Klf4, Syngr2, Rps20, Dnmt3l, Acot9, Dynll1, Pin1, Tmem147, Uqcrh, Ooep, Nop10, Pno1, Ppa1,
Avpi1, Elp5, Ass1, Calm2, Actg1, Atp6v1c1, Glul, Syce1, AA645497, Msantd5f10, Ca2, Tmem126a, Gtf2a2, Atp5mk, Eif2s2, Aprt, Znhit3, Sparc, GM3601, Tmco1, Arl6ip1, Mad2l1, Atp5pb, Calm1, Odc1,
Cox5a, Rps27a, Pcbd1, Hopx, Magoh, Naca, Folr1, Morf4l1-ps1, Clp1, Tuba3a, Tbrg1, Psmd6, Ppp1ca, Npm1, Dppa2, Lrp2, Ddx4, Rps16-ps2, Asns, Hspa8, Hspd1, Birc5, Cwc22, Eef1e1, Atp5me,
Med31, Snrpe, Cks2, Timm17a, 1810009A15Rik, Rpl32, Fabp5, Coa3, Slc25a11, G3bp2, Mreg, Gm11544, Snrnp40, Sec13, Gm10269, Mtf2, Trappc2l, Plac8, Prdx1, Cdk1, Lgals9, Ndufb10, LOC100504949, Srgn, Bzw1,
Psmb4, Tcstv2c, Ptma, Tcl1, Serpinh1, Cox6b1, Gabarapl2, Ppib, Lactb2, Ctsz, Cox7a2, Psma5, Phlda2, Lgmn, Akr1b1, Coxfa4, Gm9790, BC080696, Gpx1, Lama1, Ptgr1, Hmgn2-ps1, Phb1, Snx3, Tk1,
Pnp2, Gjb5, Sptssa, Slirp, H4c3, Serp1, Zscan4a, Gm10221, Galk1, Mrpl20, Rps15a, LOC100045866, Kdelr3, Stra8, Pnp, S100a10, Cct5, Eif1a, Degs1, Sgk1, Atp5f1c, Taldo1, Cox4i1, Psmc4, Arih2,
Uqcr11, Cstb, Mt2, Calcoco2, AU015836, Mrps17, Dazl, Timm8a1, P4ha2, Upp1, Snu13, Eif4g2, MARC2, Mdh2, Nelfa, Nfatc2ip, Spp1, Snx5, Cst3, Magec2, Srsf2, Col4a1, Amn, Serpinb6a, Atp6v0c,
Rpl22l1, Selenow, Actb, Srp14, Gm8203, Farsb, H1f0, Eif3i, Cd9, Cyc1, Alyreffm10, Tsc22d1, Prps1, Rabac1, Sar1b, Polr2l, Lgals1, Gtf2b, Dusp9, Basp1, Kpna2, 3110040M04Rik, Uqcrc2, Bud31, Rpl17-ps9,
BC094435, H2az1, Ppp4c, Oat, Mrpl32, Pcna, Mrps22, Cycs, Uqcr10, Atp5mc3, Mt1, Zfp42, Duxbl1, Elof1, Cdc5l, Dctpp1, F2r, Rbm7, Anapc10, Pmaip1, Piwil2, Eif1ad6, Gm8096, Rad21, Cacybp,
Morf4l2, Cubn, Rpl10a, Emg1, Cfl1, Elob, Atp5pd, Tex19.1, Ddx39a, Prdx3, Ncoa4-ps, Mael, Ndufa8, Gsto1, H2bc13, Ndufb4c, Psmb2, Snx2, Fhl1, Cndp2, Rpl39l, Snrpd2, Mrpl12, Cdc42, Ldha,
Hdac1, Mtx1, Bsg, Chordc1, Cct6a, Phgdh, Cse1l, Dynlt1a, Usp17la, Slc25a20, Pgm1, Gm6788, Atp5mj, Rhox5, Tipin, Psma2, Rhox6, Cops9, Pfdn4, Ndufs8, Dbi, Pfn1, Zfp600, A430005L14Rik, GM19420,
Slc25a4, Atp5po, S100a11, Nanog, Vps35, Tomm5, Erh, Xpo1, Naa38, Psmd14, Eif4a1, Psmb3, AF067061, GM11237, LOC630855, Lrpap1, Klhl13, Uqcc2, Dram1, H19, Timm23, Sohlh2, Atp5mf, Npl, Lgals2,
Ctsl, Eif1ad8, Etfa, Slc35g1, Tmed2, Crabp1, Arf1, Rpl15, Rps4x, Rplp0, Gm13043

Down-regulated or lower (289):
1110038B12Rik, 2410006H16Rik, 2810025M15Rik, Abhd4, Aire, Ajuba, Akap12, Akr1a1, Aldoa, Anp32b, Anp32e, Apela, Apoa2, Apoe, Arhgdia, Arln, Ash2l, Atp5f1a, Atp5if1, Atp5mc2, AW549877, Banf1, BB182297, Bex3, Bex4,
Birc2, Bnip3, C1qbp, Capns1, Carnmt1, Cbr3, Ccn2, Cd68, Cd81, Cdca8, Cdh1, Cdk2ap1, Cdk5rap3, Cdt1, Cemip2, Cep43, Cfdp1, Chchd10, Chchd2, Chmp2a, Cldn4, Cldn7, Cnn3, Cnot8, Col18a1,
Cox6a1, Cox6b2, Cox8a, Crmp1, Csrp2, Cyb5a, Dcaf4, Ddb1, Ddit4, Ddx17, Dek, Dnajc7, Dnajc8, Dnajc9, Dppa4, Dppa5a, Dpy30, Eef1g, Eef2, Eif3a, Eif3f, Eif4a2, Eif4b, Emb, Enah,
Erdr1x, Ero1a, Esrp1, Etv5, Exosc7, F630007L15Rik, Faf1, Fam162a, Fat1, Fau, Fkbp1a, Fn1, Fnta, Fxyd6, G2e3, Gars1, Gas5, Gja1, Gldc, Glod4, Glud1, Gm10293, Gm10709, Gm11847, Gm12481,
Gm4076, Gm5643, Gm6402, Gm8225, Gm8615, Gmnn, Gng3, Gnl3, Gpi1, Gpx4, Gsta4, Gstp1, Gstt2, H2ac23, H2az2, H3f5, Haus1, Hdgf, Hes6, Hexb, Hint1, Hirip3, Hmces, Hmga1b, Hmgcs1,
Hmgn5, Hnrnpa1, Hnrnph3, Hpf1, Hsp90ab1, Ifitm1, Ifitm2, Ifitm3, Ift46, Igf2bp2, Impdh2, Iqschfp, Jpt2, Klf10, Kpnb1, L1td1, Laptm4b, Lbr, Ldhb, Lefty1, Lin28a, LOC100044627, LOC100503721, Lsm4, Matr3,
Mcm3, Mcm6, Mcm7, Mdc1, Mettl9, Mif, Mki67, Mkrn1, Mphosph8, Msh2, Myb, Mycn, Myl6, Nap1l1, Ndufa1, Ndufa13, Ndufa6, Ndufa7, Ndufv3, Nedd4, Neurod1, Nfyb, Nono, Nsun2, Nucleolin,
Nup62, Otx2, Pabpn1, Paics, Pald1, Parp1, Patl2, Pcbp1, Pcnp, Pdk1, Peg3, Pfdn6, Pfkl, Pgk1, Pgrmc1, Phc1, Phf10, Pip4p2, Pkm, Pltp, Pmm1, Pold1, Pou5f1, Prpf8, Prrc2b,
Psrc1, Ptprf, Rbbp4, Rbpms2, Rpa1, Rpl11, Rpl14, Rpl14-ps1, Rpl17-ps10, Rpl23, Rpl23a, Rpl26, Rpl28, Rpl35a, Rpl36, Rpl36al, Rpl38, Rpl4, Rpl7, Rpl7a, Rpl8, Rplp2, Rps12-ps24, Rps14, Rps15,
Rps17, Rps21, Rps23, Rps26, Rps27rt, Ruvbl2, Saraf, Scarb2, Scpep1, Set, Setx, Sinhcaf, Skil, Slc25a36, Slc25a40, Slc2a1, Slc3a2, Slc7a3, Smagp, Smc4, Snhg1, Snhg6, Snhg8, Sox2, Sqstm1,
Srm, Srsf5, Srsf9, Ss18, Stmn1, Sub1, Sumo2, Sumo3, Syce2, Taf9-ps, Tbc1d13, Tceal9, Tdrd12, Tgif1, Tkt, Tnks2, Tpd52, Tpi1, Trim13, Trim27, Trim28, Trp53inp1, Tuba1a, Tuba1b, Txnip,
U2af1, Ubc, Uba52, Ubr7, Usp11, Usp28, Utf1, Vbp1, Rad51, Ybx3, Ywhae, Zfas1, Zic3, Zmat3
